Carbidopa (monohydrate)_NCI-H2030
Homo sapiens, Harmonizome dataset Tahoe Therapeutics Tahoe 100M Perturbation Atlas

Carbidopa (monohydrate) perturbation in NCI-H2030 cell line (Tahoe Therapeutics)

Set type: drug perturbation
Association: gene-drug perturbation associations by differential expression of gene following drug perturbation
Measurement: gene expression by RNA-seq

Increased expression (100):
- ERO1A (endoplasmic reticulum oxidoreductase 1 alpha)
- STAT3 (signal transducer and activator of transcription 3)
- KTN1 (kinectin 1)
- WAC (WW domain containing adaptor with coiled-coil)
- LANCL1 (LanC like glutathione S-transferase 1)
- NCEH1 (neutral cholesterol ester hydrolase 1)
- PLOD2 (procollagen-lysine,2-oxoglutarate 5-dioxygenase 2)
- PABPC1 (poly(A) binding protein cytoplasmic 1)
- CCNL1 (cyclin L1)
- FMNL2 (formin like 2)
- ZNF207 (zinc finger protein 207)
- TPD52 (tumor protein D52)
- PUM1 (pumilio RNA binding family member 1)
- GPRC5A (G protein-coupled receptor class C group 5 member A)
- UGCG (UDP-glucose ceramide glucosyltransferase)
- P4HB (prolyl 4-hydroxylase subunit beta)
- VIM (vimentin)
- PCBP2 (poly(rC) binding protein 2)
- ERRFI1 (ERBB receptor feedback inhibitor 1)
- MLLT10 (MLLT10 histone lysine methyltransferase DOT1L cofactor)
- PAWR (pro-apoptotic WT1 regulator)
- FLNB (filamin B)
- FNBP1L (formin binding protein 1 like)
- CRIM1 (cysteine rich transmembrane BMP regulator 1)
- RBM25 (RNA binding motif protein 25)
- ADAM17 (ADAM metallopeptidase domain 17)
- TFG (trafficking from ER to golgi regulator)
- COPA (coat protein complex I subunit alpha)
- LPP (LIM domain containing preferred translocation partner in lipoma)
- ARHGAP29 (Rho GTPase activating protein 29)
- UBR5 (ubiquitin protein ligase E3 component n-recognin 5)
- NFAT5 (nuclear factor of activated T cells 5)
- GNAI1 (G protein subunit alpha i1)
- RNF145 (ring finger protein 145)
- SLC2A3 (solute carrier family 2 member 3)
- PPP3CA (protein phosphatase 3 catalytic subunit alpha)
- NUP58 (nucleoporin 58)
- ELL2 (elongation factor for RNA polymerase II 2)
- CAPZA1 (capping actin protein of muscle Z-line subunit alpha 1)
- PDIA6 (protein disulfide isomerase family A member 6)
- SMURF2 (SMAD specific E3 ubiquitin protein ligase 2)
- PDE8A (phosphodiesterase 8A)
- UBASH3B (ubiquitin associated and SH3 domain containing B)
- ADAM9 (ADAM metallopeptidase domain 9)
- EXT1 (exostosin glycosyltransferase 1)
- ZFAND3 (zinc finger AN1-type containing 3)
- MATR3 (matrin 3)
- ARHGAP12 (Rho GTPase activating protein 12)
- SREK1 (splicing regulatory glutamic acid and lysine rich protein 1)
- ITCH (itchy E3 ubiquitin protein ligase)
- DHX15 (DEAH-box helicase 15)
- ZNHIT6 (zinc finger HIT-type containing 6)
- MARK3 (microtubule affinity regulating kinase 3)
- GGNBP2 (gametogenetin binding protein 2)
- XPO1 (exportin 1)
- PTBP2 (polypyrimidine tract binding protein 2)
- RICTOR (RPTOR independent companion of MTOR complex 2)
- PRRC1 (proline rich coiled-coil 1)
- KMT2E (lysine methyltransferase 2E (inactive))
- SLMAP (sarcolemma associated protein)
- FTL (ferritin light chain)
- CHN1 (chimerin 1)
- P4HA1 (prolyl 4-hydroxylase subunit alpha 1)
- HMGA1 (high mobility group AT-hook 1)
- CYRIB (CYFIP related Rac1 interactor B)
- AKAP13 (A-kinase anchoring protein 13)
- PPP1R12A (protein phosphatase 1 regulatory subunit 12A)
- BNIP3L (BCL2 interacting protein 3 like)
- PKM (pyruvate kinase M1/2)
- RHEB (Ras homolog, mTORC1 binding)
- MAP4K5 (mitogen-activated protein kinase kinase kinase kinase 5)
- TRA2A (transformer 2 alpha homolog)
- RBM6 (RNA binding motif protein 6)
- RBPJ (recombination signal binding protein for immunoglobulin kappa J region)
- PSMA3 (proteasome 20S subunit alpha 3)
- CHD1L (chromodomain helicase DNA binding protein 1 like)
- RAB6A (RAB6A, member RAS oncogene family)
- MIER1 (MIER1 transcriptional regulator)
- CTNNA1 (catenin alpha 1)
- HYCC2 (hyccin PI4KA lipid kinase complex subunit 2)
- UBA6 (ubiquitin like modifier activating enzyme 6)
- TRIO (trio Rho guanine nucleotide exchange factor)
- SNX14 (sorting nexin 14)
- HNRNPR (heterogeneous nuclear ribonucleoprotein R)
- SRP54 (signal recognition particle 54)
- DNAJC1 (DnaJ heat shock protein family (Hsp40) member C1)
- VMP1 (vacuole membrane protein 1)
- TMED10 (transmembrane p24 trafficking protein 10)
- SOS2 (SOS Ras/Rho guanine nucleotide exchange factor 2)
- BCLAF1 (BCL2 associated transcription factor 1)
- PHLDB2 (pleckstrin homology like domain family B member 2)
- GBE1 (1,4-alpha-glucan branching enzyme 1)
- CTNNB1 (catenin beta 1)
- VEZT (vezatin, adherens junctions transmembrane protein)
- KCTD9 (potassium channel tetramerization domain containing 9)
- PARD3 (par-3 family cell polarity regulator)
- MAP4K4 (mitogen-activated protein kinase kinase kinase kinase 4)
- PPP3R1 (protein phosphatase 3 regulatory subunit B, alpha)
- PNISR (PNN interacting serine and arginine rich protein)
- UBR2 (ubiquitin protein ligase E3 component n-recognin 2)

Decreased expression (100):
- TM4SF1 (transmembrane 4 L six family member 1)
- PDE4D (phosphodiesterase 4D)
- GRAMD1B (GRAM domain containing 1B)
- TFPI2 (tissue factor pathway inhibitor 2)
- CXCL8 (C-X-C motif chemokine ligand 8)
- GAPDH (glyceraldehyde-3-phosphate dehydrogenase)
- THSD4 (thrombospondin type 1 domain containing 4)
- BICC1 (BicC family RNA binding protein 1)
- BIRC3 (baculoviral IAP repeat containing 3)
- OSMR (oncostatin M receptor)
- EIF1 (eukaryotic translation initiation factor 1)
- PITPNC1 (phosphatidylinositol transfer protein cytoplasmic 1)
- RPL4 (ribosomal protein L4)
- NPM1 (nucleophosmin 1)
- ASPH (aspartate beta-hydroxylase)
- TXNRD1 (thioredoxin reductase 1)
- EGR1 (early growth response 1)
- HDAC9 (histone deacetylase 9)
- MKI67 (marker of proliferation Ki-67)
- SVIL (supervillin)
- SRGAP1 (SLIT-ROBO Rho GTPase activating protein 1)
- DDX5 (DEAD-box helicase 5)
- TFPI (tissue factor pathway inhibitor)
- VPS13B (vacuolar protein sorting 13 homolog B)
- WWOX (WW domain containing oxidoreductase)
- NNMT (nicotinamide N-methyltransferase)
- DENND4A (DENN domain containing 4A)
- TPT1 (tumor protein, translationally-controlled 1)
- HSPA8 (heat shock protein family A (Hsp70) member 8)
- CENPF (centromere protein F)
- HNRNPA2B1 (heterogeneous nuclear ribonucleoprotein A2/B1)
- KYNU (kynureninase)
- FAM107B (family with sequence similarity 107 member B)
- IGF1R (insulin like growth factor 1 receptor)
- TMSB10 (thymosin beta 10)
- GLIS3 (GLIS family zinc finger 3)
- MTHFD1L (methylenetetrahydrofolate dehydrogenase (NADP+ dependent) 1 like)
- SLC7A11 (solute carrier family 7 member 11)
- RPL26 (ribosomal protein L26)
- BABAM2 (BRISC and BRCA1 A complex member 2)
- CAVIN1 (caveolae associated protein 1)
- SPTBN1 (spectrin beta, non-erythrocytic 1)
- AGO2 (argonaute RISC catalytic component 2)
- EEF1A1 (eukaryotic translation elongation factor 1 alpha 1)
- SEMA3C (semaphorin 3C)
- RPS21 (ribosomal protein S21)
- SIPA1L1 (signal induced proliferation associated 1 like 1)
- DOCK5 (dedicator of cytokinesis 5)
- KLF6 (KLF transcription factor 6)
- CALM2 (calmodulin 2)
- USP34 (ubiquitin specific peptidase 34)
- BIRC2 (baculoviral IAP repeat containing 2)
- ANXA2 (annexin A2)
- PM20D1 (peptidase M20 domain containing 1)
- NRG1 (neuregulin 1)
- IGF2 (insulin like growth factor 2)
- ENO1 (enolase 1)
- IGFBP3 (insulin like growth factor binding protein 3)
- GOLGB1 (golgin B1)
- RFFL (ring finger and FYVE like domain containing E3 ubiquitin protein ligase)
- RSL1D1 (ribosomal L1 domain containing 1)
- LDHA (lactate dehydrogenase A)
- DST (dystonin)
- LOC112694756 (uncharaterized LOC112694756)
- NTN4 (netrin 4)
- SEMA3A (semaphorin 3A)
- RACK1 (receptor for activated C kinase 1)
- CYP1B1 (cytochrome P450 family 1 subfamily B member 1)
- ITFG1 (integrin alpha FG-GAP repeat containing 1)
- NAMPT (nicotinamide phosphoribosyltransferase)
- MCL1 (MCL1 apoptosis regulator, BCL2 family member)
- MTHFD2L (methylenetetrahydrofolate dehydrogenase (NADP+ dependent) 2 like)
- RBBP6 (RB binding protein 6, ubiquitin ligase)
- DOCK4 (dedicator of cytokinesis 4)
- LAMB1 (laminin subunit beta 1)
- BMP5 (bone morphogenetic protein 5)
- IER3 (immediate early response 3)
- NABP1 (nucleic acid binding protein 1)
- CDK12 (cyclin dependent kinase 12)
- PRKN (parkin RBR E3 ubiquitin protein ligase)
- PPP1R10 (protein phosphatase 1 regulatory subunit 10)
- MORF4L2 (mortality factor 4 like 2)
- HNRNPU (heterogeneous nuclear ribonucleoprotein U)
- CANX (calnexin)
- RPS24 (ribosomal protein S24)
- ABL2 (ABL proto-oncogene 2, non-receptor tyrosine kinase)
- ABTB2 (ankyrin repeat and BTB domain containing 2)
- TDP2 (tyrosyl-DNA phosphodiesterase 2)
- ARL6IP1 (ARL6 interacting reticulophagy regulator 1)
- RUNX1 (RUNX family transcription factor 1)
- NEGR1 (neuronal growth regulator 1)
- EIF3J (eukaryotic translation initiation factor 3 subunit J)
- MAP1B (microtubule associated protein 1B)
- MAP3K20 (mitogen-activated protein kinase kinase kinase 20)
- HSP90AB1 (heat shock protein 90 alpha family class B member 1)
- TCF12 (transcription factor 12)
- RPS8 (ribosomal protein S8)
- RPS5 (ribosomal protein S5)
- SQSTM1 (sequestosome 1)
- RPL30 (ribosomal protein L30)
